Organism: Homo sapiens
Source: Enrichr library LINCS L1000 Chem Pert
Set type: genes differentially expressed after treatment with a drug or compound
Resource: https://clue.io/

Up-regulated or higher (12):
AKAP13, CCND2, COX7C, CPA2, CUL4B, DNASE2, KCNK15, RRN3, TAF1A, TRAM2, ZNF821, ZNF862

Down-regulated or lower (8):
- AGL (amylo-alpha-1,6-glucosidase and 4-alpha-glucanotransferase)
- BBS4 (Bardet-Biedl syndrome 4)
- CENPM (centromere protein M)
- DDX27 (DEAD-box helicase 27)
- DPT (dermatopontin)
- GAR1 (GAR1 ribonucleoprotein)
- GOSR1 (golgi SNAP receptor complex member 1)
- NMT1 (N-myristoyltransferase 1)

Gene list: CPC015 MCF7 6H-biperiden hydrochloride-10.0
